Organism: Homo sapiens
Source: Harmonizome dataset LINCS L1000 CMAP Signatures of Differentially Expressed Genes for Small Molecules
Set type: small molecule perturbation
Association: gene-small molecule associations by differential expression of gene following small molecule perturbation
Measurement: gene expression by L1000 assay

Increased expression (132):
- 1060P11.3
- ABHD4 (abhydrolase domain containing 4, N-acyl phospholipase B)
- ACKR3 (atypical chemokine receptor 3)
- ACSL1 (acyl-CoA synthetase long chain family member 1)
- AFF1 (ALF transcription elongation factor 1)
- AHSA1 (activator of HSP90 ATPase activity 1)
- ALCAM (activated leukocyte cell adhesion molecule)
- APOD (apolipoprotein D)
- ARFGEF1 (ARF guanine nucleotide exchange factor 1)
- ARMCX1 (armadillo repeat containing X-linked 1)
- ATP1B1 (ATPase Na+/K+ transporting subunit beta 1)
- AURKA (aurora kinase A)
- B3GNT1
- BAG3 (BAG cochaperone 3)
- BAX (BCL2 associated X, apoptosis regulator)
- BEX3 (brain expressed X-linked 3)
- BHMT2 (betaine--homocysteine S-methyltransferase 2)
- BPGM (bisphosphoglycerate mutase)
- C1orf54 (chromosome 1 open reading frame 54)
- C1QA (complement C1q A chain)
- C1QB (complement C1q B chain)
- CA12 (carbonic anhydrase 12)
- CALU (calumenin)
- CBLB (Cbl proto-oncogene B)
- CCDC28A (coiled-coil domain containing 28A)
- CD1A (CD1a molecule)
- CDK19 (cyclin dependent kinase 19)
- CHAC1 (ChaC glutathione specific gamma-glutamylcyclotransferase 1)
- CHORDC1 (cysteine and histidine rich domain containing 1)
- CITED2 (Cbp/p300 interacting transactivator with ED-rich tail 2)
- COL1A2 (collagen type I alpha 2 chain)
- COL3A1 (collagen type III alpha 1 chain)
- COL6A3 (collagen type VI alpha 3 chain)
- COPA (coat protein complex I subunit alpha)
- CPE (carboxypeptidase E)
- CRYAB (crystallin alpha B)
- CTR9 (CTR9 component of Paf1/RNA polymerase II complex)
- CTSK (cathepsin K)
- CXCL13 (C-X-C motif chemokine ligand 13)
- DCN (decorin)
- DEFB1 (defensin beta 1)
- DNAJB1 (DnaJ heat shock protein family (Hsp40) member B1)
- DNAJB6 (DnaJ heat shock protein family (Hsp40) member B6)
- ENO2 (enolase 2)
- ENPP2 (ectonucleotide pyrophosphatase/phosphodiesterase 2)
- FXR1 (FMR1 autosomal homolog 1)
- FYN (FYN proto-oncogene, Src family tyrosine kinase)
- GABARAPL1 (GABA type A receptor associated protein like 1)
- GALNT11 (polypeptide N-acetylgalactosaminyltransferase 11)
- GDPD5 (glycerophosphodiester phosphodiesterase domain containing 5)
- GLUL (glutamate-ammonia ligase)
- GPNMB (glycoprotein nmb)
- H2BC12 (H2B clustered histone 12)
- HMGB2 (high mobility group box 2)
- HSP90B1 (heat shock protein 90 beta family member 1)
- HSPA1A (heat shock protein family A (Hsp70) member 1A)
- HSPA2 (heat shock protein family A (Hsp70) member 2)
- HSPA6 (heat shock protein family A (Hsp70) member 6)
- HSPA8 (heat shock protein family A (Hsp70) member 8)
- HSPB8 (heat shock protein family B (small) member 8)
- HSPD1 (heat shock protein family D (Hsp60) member 1)
- HSPE1 (heat shock protein family E (Hsp10) member 1)
- HSPH1 (heat shock protein family H (Hsp110) member 1)
- IKBKB (inhibitor of nuclear factor kappa B kinase subunit beta)
- INPP1 (inositol polyphosphate-1-phosphatase)
- INSR (insulin receptor)
- ISLR (immunoglobulin superfamily containing leucine rich repeat)
- JAK1 (Janus kinase 1)
- JMJD6 (jumonji domain containing 6, arginine demethylase and lysine hydroxylase)
- KDM3A (lysine demethylase 3A)
- KIF3B (kinesin family member 3B)
- KLHDC10 (kelch domain containing 10)
- KRT19 (keratin 19)
- LAMB1 (laminin subunit beta 1)
- LRP12 (LDL receptor related protein 12)
- LSM5 (LSM5 homolog, U6 small nuclear RNA and mRNA degradation associated)
- LY96 (lymphocyte antigen 96)
- MAGED2 (MAGE family member D2)
- MAOA (monoamine oxidase A)
- MARCHF8 (membrane associated ring-CH-type finger 8)
- MB (myoglobin)
- MEIS2 (Meis homeobox 2)
- MFAP5 (microfibril associated protein 5)
- MME (membrane metalloendopeptidase)
- MOXD1 (monooxygenase DBH like 1)
- MSMB (microseminoprotein beta)
- NEFL (neurofilament light chain)
- NPTX2 (neuronal pentraxin 2)
- OLFML3 (olfactomedin like 3)
- OXTR (oxytocin receptor)
- P4HA1 (prolyl 4-hydroxylase subunit alpha 1)
- PCDH9 (protocadherin 9)
- PEG3 (paternally expressed 3)
- PIP (prolactin induced protein)
- PLEKHB2 (pleckstrin homology domain containing B2)
- POPDC3 (popeye domain cAMP effector 3)
- PRKAR2B (protein kinase cAMP-dependent type II regulatory subunit beta)
- PTN (pleiotrophin)
- PTX3 (pentraxin 3)
- RANBP2 (RAN binding protein 2)
- RIOK3 (RIO kinase 3)
- RND3 (Rho family GTPase 3)
- SCG2 (secretogranin II)
- SCYL2 (SCY1 like pseudokinase 2)
- SF3B1 (splicing factor 3b subunit 1)
- SGK1 (serum/glucocorticoid regulated kinase 1)
- SLC12A2 (solute carrier family 12 member 2)
- SLC2A1 (solute carrier family 2 member 1)
- SLC2A3 (solute carrier family 2 member 3)
- SLC39A6 (solute carrier family 39 member 6)
- SNRNP200 (small nuclear ribonucleoprotein U5 subunit 200)
- SNX3 (sorting nexin 3)
- SOD2 (superoxide dismutase 2)
- SPRY1 (sprouty RTK signaling antagonist 1)
- STK17B (serine/threonine kinase 17b)
- STOM (stomatin)
- TARP (TCR gamma alternate reading frame protein)
- TBC1D9 (TBC1 domain family member 9)
- TCN1 (transcobalamin 1)
- TIMP3 (TIMP metallopeptidase inhibitor 3)
- TMEM45A (transmembrane protein 45A)
- TMEM47 (transmembrane protein 47)
- TPBG (trophoblast glycoprotein)
- TSC22D3 (TSC22 domain family member 3)
- TWF1 (twinfilin actin binding protein 1)
- TWIST1 (twist family bHLH transcription factor 1)
- TXNIP (thioredoxin interacting protein)
- UPK1B (uroplakin 1B)
- ZC3H11A (zinc finger CCCH-type containing 11A)
- ZNF304 (zinc finger protein 304)
- ZNF331 (zinc finger protein 331)
- ZNF91 (zinc finger protein 91)

Decreased expression (119):
ATP11B, RPS4Y1, FGFBP1, ANXA3, TM4SF1, CDC25A, CD24, PAQR4, FKBP11, LGALS3, TPM1, PLCB3, APOBEC3B, CCNE2, SPRY2, MACF1, RPS11, FOSL1, GADD45A, CSRP1, LRP8, KRT6B, DKK3, SLC47A1, STUB1,
DHFR, PRSS3, IMPA2, TRIB3, DACT1, PRSS2, KIAA0485, FABP5, EIF5, DLX2, PNP, AMDHD2, NR2F1, ANKRD10, GSTA4, CLIC3, SERPINA1, PITX1, S100A8, ACD, KIF20A, EREG, SERPINB5, TAGLN2, PRIM1,
CRIP2, PRKCD, ZFP36L2, F3, TYRP1, TACSTD2, CDK4, POLE2, ID3, RBPMS, SCN3A, PDGFRA, NOL3, GRIA2, CAB39, RPL37A, LIMCH1, SFRP4, RPL38, DMAC2L, ABLIM1, LMNA, PHLDA1, GINS2, SLC1A1,
HOPX, IL17RB, JCHAIN, ZFPM2, HLF, F2RL1, PHYH, TKTL1, SERPINE2, SPP1, ID1, KLF6, CAPN1, JAG1, RRAS2, JUN, CDC45, DMD, MCM3, MPZL2, SRSF7, MSH6, PALMD, SGCB, JPT1,
GFOD1, KCNJ15, CCN1, ITGA6, DERA, SET, CALML5, NFIB, ADRB2, CDKN2A, CRLF1, SFN, MARCKSL1, SERPINB1, S100A9, PLN, IGFBP5, IER3, LMCD1

Set: BRD-A19500257_geldanamycin_BT20_24_h_0.04_um
